# PSH-027

Organism: Homo sapiens
Source: Enrichr library LINCS L1000 Chem Pert Consensus Sigs
Set type: genes differentially expressed after treatment with a drug or compound
Resource: https://maayanlab.cloud/sigcom-lincs/#/Download

Up-regulated or higher (247):
EVI2A, CASP1, CXCL10, ECM1, MTUS1, ID1, EPN2, POLE2, G3BP1, AK2, KRT17, NXT1, CD4, TNFRSF25, MAGEA6, CD86, NIF3L1, IL15RA, S100A2, GINS1, CARD8, CXCL9, MAGEF1, TXNIP, IDO1,
ANKRD46, CLNS1A, THY1, OIP5, CXCL11, LSM5, TOB1, SLN, THBS1, KRT14, VEZF1, ACAT2, LIMS1, ERGIC2, RAMP1, CA12, MKNK1, LTB, CD163, LPL, ARHGEF40, CCL13, TMEM165, GNG11, PLPBP,
TCEAL9, TPGS2, NT5E, EXOSC4, PLPPR4, AQP3, DPYD, CPE, SERPINI1, PLIN1, RRS1, VWA5A, CNOT7, WDR3, GPX3, IFRD2, SDC2, LPAR1, MAGEA3, CRELD2, AKR7A2, CD93, TFPI2, AOPEP, POLR2K,
GUCY1A1, TMEM50B, NARS2, GLUL, SMAD1, MB, CHN1, LMO3, LOX, COA4, PPP3CA, PRDX2, DSTN, NBPF10, MRPL17, ANGPT1, FN1, RGS5, EIF5A, ANXA5, ENO3, RCAN2, FBXL12, EIF2S3, PURA,
FKBP5, PRDX4, TAGLN2, ABHD14A, IKZF1, CD9, POLR1C, S100A14, THBD, ARHGAP29, TCF4, ADIRF, FERMT1, IL1RN, MXRA5, PCOLCE2, RAB14, KCTD12, CCND2, MECOM, MMP19, SH3TC1, PMS1, TMEM223, GLUD2,
PFDN2, PEA15, NGRN, F13A1, RCN2, CNN3, FGFBP1, VPS72, TMX1, CCL2, PLN, FRY, GPSM2, BAD, IL17RB, GRB7, GBP2, SOCS1, TXNDC9, GIMAP6, LYVE1, KLF9, EIF4G1, PBX3, MRPL15,
GIMAP5, NTRK2, CXCL14, SEMA5A, MNAT1, PRODH, ANGPTL2, SRSF1, EMP3, TGFBR3, CD209, MAN1C1, TNC, WEE1, CLDN7, BMP2, CALML3, CNIH4, SCAND1, PUDP, RGS16, TNNI2, EIF1AX, NME1, ZIC1,
TMT1A, CCDC51, ALDH3A2, DNAJA3, PPOX, IL7R, THBS2, NREP, MX2, NOP16, CFAP298, RGL1, PTPRO, MYL1, RIN2, CAVIN3, IMP3, RAB25, MT1E, PLEKHB1, CTSC, UCP2, DOCK4, NFATC4, GOLIM4,
NOP2, KRT5, C1RL, NVL, TMEM126B, MAOA, TWIST1, BTBD1, HOPX, SERPINB5, ZNF395, GPX1, SMC1A, PHLDA1, JAG1, F3, STAB1, CSTA, PKM, SDC4, MT1G, MT1X, CXADR, MAFB, WDR12,
CYP4B1, POSTN, CYB5A, RNASE1, NSL1, ELK3, GSTT1, ID3, LYPLA1, FAM107A, ATP6V0E2, PRELP, CHMP6, RNASE6, PRRX1, CDCP1, PPP1R14B, SPRR1B, CLEC3B, SALL2, IDH1, AQP1

Down-regulated or lower (246):
RRAGC, LGALS3BP, EGR2, PPP1R15A, ZFAND5, ANXA3, CEACAM8, DLK1, S100A12, PROM1, COBL, PRPF39, PCSK1, GNAS, ATP8A1, YPEL5, TGM2, STOM, FAM53C, F5, SPAG1, DNAJC6, TENT5C, PSAT1, DDI2,
PENK, AADAC, GABRP, MAPK1IP1L, CPSF1, ARID4B, MS4A1, ATF4, SEC16A, STC2, CXCL8, BPI, HMOX1, ATP2B1, CEACAM1, PUF60, LXN, CAP2, AMIGO2, GRIA2, RSRP1, TNFAIP3, CXCL5, PDCD4, CYP4F3,
PRKAA1, SCD5, TSC22D1, LEPR, HSF2, TFAP2A, CCNG2, LTF, EIF2AK1, DIRAS2, CRISP3, TCN1, GOLGA8A, CYP2E1, EIF3B, VLDLR, GADD45B, CHAC1, GDF15, VPS28, ACADVL, WASF1, KLK11, RBP1, IFT122,
FOS, SLC1A4, MLPH, ALDH1A2, CITED2, MS4A3, CXCL3, ADA, ARL4A, ZBTB10, MPO, INSM1, DEPTOR, TAX1BP3, TSPAN13, REEP1, SRC, TM9SF3, TRIM28, CBLL1, AZGP1, HSPG2, SLC16A6, SORBS2, CAPNS1,
RRAGD, VAMP1, ELOVL4, PRG2, BTBD3, TGFBR2, NEFH, DKK1, ID4, UGT2B28, PLAAT1, SMTN, SEZ6L2, HDLBP, SELE, NPY1R, HERPUD1, IGLL1, ALDH1A1, PAQR3, DNAJB1, SRPX, PPM1B, CLPX, MPPED2,
KDM5D, NAMPT, GRB14, TM4SF4, ADGRG2, RAB3B, GATA6, ELANE, TCF25, MAMLD1, SERTAD2, CYP1B1, EEF2, KCNMB1, BPGM, OLFM4, KLK6, KRT23, ISL1, TYMS, MGLL, NR1D2, ZNF83, LCN2, PEG3,
MARCKSL1, GREB1, ELOVL2, DUSP2, DPYSL4, ABCG2, NRBF2, ZNF329, CDC40, TARP, ITGA4, DDIT3, NRCAM, CHMP2A, RYBP, SIDT2, CLEC11A, KDM3A, NDUFA3, SLC5A6, POU2AF1, CRISPLD2, QPCT, TMEM255A, PLAGL1,
VCAM1, DDX3Y, JUND, PRAME, ZSCAN31, MATN2, MYO5A, PDZD8, SLC25A14, USP9Y, ACTR1A, NEU1, RPS4Y1, FXYD5, IER5, CNN1, CDS1, HSPA1A, AKR1B10, GRSF1, CSRP1, KIAA0513, PLP1, PLK2, LBP,
WDR33, FCN1, ARG1, EIF1, C7, PTCH1, LASP1, CTH, PRKD1, ZNF518A, NID2, STK10, CADPS2, EIF1AY, MAP2K2, SLC7A11, CDKN2AIP, TFR2, FBXO11, RHOBTB1, CYP3A4, MAP9, ATP6V1D, RPA1, TAC1,
SLC12A2, CAMTA1, RAD17, S100P, JMJD6, ACTN1, DEFA4, BEX1, CXCL1, SERPINB1, PDZRN3, OPHN1, SLC27A6, RCOR1, EEIG1, FTH1, ASNS, RNF103, ABCB1, TANK, FNBP1
